Organism: Mus musculus
Source: Enrichr library RNAseq Automatic GEO Signatures Mouse
Set type: genes differentially expressed between conditions of a GEO RNA-seq study

Up-regulated or higher (250):
Acsl1, Acta2, Aff1, Aff3, Agpat3, Akr1c12, Akr1c13, Akr1c18, Aldh1a3, Ankk1, Apobr, Arhgef3, Atp6v0e2, Atp6v1c2, Axin2, Bace2, Banp, Bcas1, Bcl2l11, Bcl2l15, Bcl3, Bhlhe40, Bhlhe41, Bicral, Birc3,
Bmp2, C3, Camk2b, Ccl2, Cds1, Ceacam1, Cep85, Chst2, Ciart, Clca1, Clca3b, Cldn4, Cldn7, Clu, Cnfn, Col8a1, Crabp2, Cracr2a, Crnn, Cxcl3, Cystm1, Dbp, Dennd2b, Depp1, Dhrs3,
Dock11, Dusp4, Edn1, Eeig2, Ehf, Elf3, Engase, Entpd3, Epcam, Epha7, Esrp2, Etv3, Exoc6, Fam3d, Farp1, Fbln2, Fgfr3, Fn1, Foxa1, Foxq1, Fras1, Fryl, Fxyd4, Fyn, Fzd7,
Gabrp, Galk1, Galnt12, Gata3, Gimap9, Gjb2, Gldc, Glis3, Glul, GM20671, Gm6139, Golm2, Grhl3, H2-K1, H2ac19, H2ax, Hk2, Hoxa10, Hr, Hrnr, Hunk, Id1, Ifit2, Il1a, Il1rl2,
Il33, Ildr1, Irag2, Irx2, Itga2, Ivl, Kdm4b, Rbp2, Klk10, Krt20, Krt23, Krt80, Krtdap, Ksr1, Lgals7, Lipe, Lipn, Lmo1, Ltf, Ly6d, Map3k5, Mapre2, Mark1, Meis2, Mgst1,
Mmp15, Moxd1, Msrb3, Mtcl1, Mtus1, Muc21, Mxd1, Myb, Myh14, Myl7, Myl9, Myo1d, Myo7a, Nbeal2, Nlrx1, Noa1, Nod1, Notch3, Nup210, Ociad2, Olfm4, Padi4, Parm1, Pdlim7, Per1,
Per2, Pglyrp3, Pglyrp4, Pitx1, Pkp2, Plac8, Plagl1, Plch1, Plekhg1, Plekhg6, Pnpla2, Pparg, Ppbp, Ppfibp2, Prl2c3, Prmt2ip, Prnd, Prokr1, Ptn, Rab11fip1, Ranbp17, Rbm47, Rbp1, Rnf128, RP24-560O24.2,
S100a7a, S100a8, S100a9, Sall3, Sash1, Septin6, Serpinb3a, Serpinb6c, Setd1b, Shtn1, Six1, Slc12a7, Slc16a2, Slc16a6, Slc35g1, Slc6a14, Slco1a5, Slfn2, Smox, Sntb1, Sox11, Sp8, Spata13, Spen, Sprr1a,
Sprr2a2, Sprr2a3, Sprr2d, Sprr3, Sptssb, Srcap, Srgap1, Stab1, Stard5, Stk39, Stra6, Stxbp1, Synpo, Tef, Tff1, Tgfb3, Tgm1, Thsd4, Tincr, Tjp3, Tmem176a, Tmem176b, Tmem45b, Tnfaip2, Tnfrsf19,
Tnfrsf21, Tnip3, Trib1, Trmt112-ps2, Tslp, Tspan13, Tspan15, Ttc28, Ttc7, Ucp2, Usp43, Vamp5, Wipf3, Xlr3a, Zbtb7c, Zc3h12a, Zc3h7b, Zfp362, Zfp467, Zfp503, Zfp608, Zfp664, Zfpm1, Zfpm2, Zmiz2

Down-regulated or lower (250):
Wnt9a, Mest, Npy1r, Cyp2j6, Zfp772, Insig2, Ccn4, Slc7a6, Fkbp9, Arl14ep, Slit2, Fpgt, Obsl1, Insig1, Dhrs9, Lyn, Htr1b, Lcn2, Prr32, Tmem43, Gas2l3, Pcdh18, Vnn1, Suox, Adam12,
Mmp28, Pxdn, Nsdhl, Serinc5, Slc6a4, Samd9l, Asap2, Fst, Fhod3, Lamc2, Gcnt1, Zc2hc1a, St3gal6, Rnase4, Gvin2, Slurp1, Ceacam12, Soat1, Thbs1, Bnc1, Kdelr3, Itga6, Rdh12, Rabggtb, Casd1,
Cat, Slc24a3, Mxd4, Camk4, St3gal1, Cadm1, Dip2c, Fam149a, Emp3, Bdnf, Nectin3, Spats2l, Cdh13, Antxr1, Ly6e, Rgs17, Sparc, Chd1, Paox, Ephx1, Pja2, Adgrl3, Aldh6a1, Msx2, Mcam,
Exoc2, Ces2e, Htatip2, Ankrd1, Pip4k2a, Gap43, Ptpdc1, Aga, P3h3, Lrp11, Gdpd2, Zfas1, Tiparp, Gprin3, Rasa4, Ripor2, Serinc1, Adarb1, Porcn, Esr1, Plau, Nqo1, Atp8b2, Dpy19l4, Cxadr,
Prss23, Taf1d, 2300002M23Rik, Polk, Bicd1, Lin28b, Poglut1, Thbs2, Tcaf1, Nr1h4, Podxl, Cstf2t, Btg2, Hoxd13, Pros1, Strbp, Tgfbi, Timp3, Rdh11, Ctxnd1, Dcun1d4, Serpinh1, Peg3, Adrb2, Cmtm3,
Kalrn, Dse, Zfp518b, Il24, Gria3, Foxj1, Calu, Lrig1, Xdh, Adamts5, Adamts1, Nipal4, Gpat3, Ms4a10, Bmal1, Flrt3, Sp140, Tmem106b, Eda2r, Ext1, Ulbp1, Tcim, Sesn1, Lipg, Vegfd, Prom1,
Tpp1, Crbn, Selenbp1, Antxr2, Cd55, Tmeff1, Elac1, Leprot, Npnt, Cpt1c, Prickle2, Slitrk6, Cdh2, Chd3, Slc2a9, Eif4a2, Sfxn3, Htra1, Arrdc3, Dynap, Fez1, Cyp2j9, Zmpste24, Ndfip2, Ptpre,
Gprc5c, Hephl1, Fbxw17, Syne3, Pi15, Retsat, Vsnl1, Cpa4, Gdnf, Pla2g7, Slc2a5, Pcdh19, Ctla2b, Chmp4c, Gclc, Apcdd1, Nr3c1, Inhba, Eps8, Serpinb9b, Mier3, Prrx2, Klk8, Dusp22, Rabgap1,
Atp9a, Cav1, Vcan, Slc25a13, Lamb3, Popdc3, Tmc7, Siah1a, Slc14a1, Arsj, Pon2, Pthlh, Cpe, Fgfbp1, Hnrnpa2b1, Klhl22, Flnc, Bmpr1b, Serpine1, Duoxa1, Btbd3, Inhbb, Thbd, Itgb6, Arhgef28,
Slc38a2, Mmut, Slc38a1, Prune2, Serpine2, Lama3, Galnt1, Pclo, Celf4, Ackr3, Tppp, Rad51ap2, Slc8a1, Syk, Vopp1, Trnt1, Apmap, Sulf1, Aldh1a1, Fam171a1, Wnt7a, Ngf, Myh1, Maf

Gene set: Chd1 Oncogenic Hijacking Ar GSE117429 1
Study: GSE117429
